# UNC119

Organism: Homo sapiens
Source: Harmonizome dataset LINCS L1000 CMAP CRISPR Knockout Consensus Signatures
Set type: gene perturbation
Association: gene-gene associations by differential expression of gene A following perturbation of gene B
Measurement: gene expression by L1000 assay

unc-119 homolog (C. elegans). This gene is specifically expressed in the photoreceptors in the retina. The encoded product shares strong homology with the C. elegans unc119 protein and it can functionally complement the C. elegans unc119 mutation. It has been localized to the photoreceptor synapses in the outer plexiform layer of the retina, and suggested to play a role in the mechanism of photoreceptor neurotransmitter release through the synaptic vesicle cycle. Two transcript variants encoding different isoforms have been described for this gene. [provided by RefSeq, Jul 2008] (NCBI Entrez Gene Database, 9094)

Increased expression (249):
GAPDH, LTF, TATDN2, GNAS, PROM1, FHL1, PRAME, OLFM4, ANO10, DES, PCOLCE2, EEF1A2, GRIA2, GPM6B, DNMT3A, S100A8, ATP1A2, SRPX, AKR7A2, SLC6A8, PRDX2, PDZRN3, ZIC1, SFRP1, MRPS16,
TIMP4, DEFA4, S100P, PPP1R1A, MMP8, PLN, LGALS1, ACTG2, NDN, GYG1, TFF1, CEACAM8, SCG5, SORBS1, TFPI2, LDB3, PLTP, GPI, CNN1, CHRDL1, TMEM158, ACTA1, PBX1, FXYD6, KLF11,
CXCL12, HNRNPL, PKM, ARPC4, SNCA, CRISP3, TNNT1, COL6A2, TCL1A, ADH1B, PRKACB, TYRP1, SMTN, ADCY1, HBB, PBLD, TSPYL5, GATM, NPY1R, PPP3CB, SERPINB2, S100A9, TPM2, TADA3, PLA2G2A,
GRB14, SEC13, GNG11, PLCB1, ADIPOQ, MMP9, EOGT, CXCL5, RPL29, NDRG2, MS4A3, EIF2S3, SGCG, RPS5, POLR1D, NCAM1, OLFM1, LMOD1, COX5A, CHGB, EIF3L, RARRES1, SLC4A1, IDH2, MFAP3L,
PSMD6, BPI, ATP5MG, CASQ2, TKTL1, GRWD1, TCN1, GREB1, HBD, CAMP, ITGA7, ODC1, PDLIM3, ADAMTS5, ROBO1, SLN, ALAS2, CST3, PPM1H, GALNT14, PYGM, FKBP11, FCN1, SLC25A6, FABP4,
SYNM, MYOT, ARG1, MSX1, SALL1, SSR4, HSPB7, TNNC2, CDC20, CFD, AOX1, SETMAR, QPCT, AP2S1, AHSP, PLOD2, SEMA5A, CD36, RORA, TSPAN13, KLHL23, VCL, LIN28A, KLHL41, COL4A5,
ANPEP, S100B, KCNJ16, INSM1, PSMB3, TNNI1, CKAP4, IMPDH2, CSRP3, DBN1, CYP1B1, COX6A2, CKM, SUPV3L1, NOP53, ACTN2, SUCLG1, CD200, RPL14, TRPM4, UQCRC1, COQ8A, MT1F, AMMECR1, EIF3K,
TPM3, AQP1, RNF167, TNNC1, PCSK1, PRMT1, OBSL1, MAGEA3, MYL2, EPRS1, MGAM, NUTF2, SLC3A1, ARMCX1, DUSP22, MYH2, PDE8B, ATP5MC2, RPL13, MANSC1, TTN, ZNF423, PKIG, EMC3, BTF3P11,
UNC119B, COX4I1, THOC7, VCAN, RPN2, CD34, LEFTY1, DEFA5, ESD, LCN2, GABRP, HMBS, ATP2A1, XYLT1, PTTG1, PLK1, YBX1, CEP15, TRPS1, LINC00623, MYL11, PPIB, NKX2-2, ATP5F1D, DPT,
GYS1, TGFB1I1, ENPEP, CNR1, SNRPD2, FEZ1, CAPNS1, FLNC, TOP2B, RPL15, HOOK2, DCT, AP2M1, UGCG, PRKAR2B, FLNA, PDLIM5, LSM3, KARS1, REG1B, RPL10A, GATD3, AHCY, NOL4

Decreased expression (250):
CTNND1, TSPAN8, CXCL10, SNX11, CD55, CCN2, IFI44L, RGCC, MYOF, TM4SF1, IFIT1, TNFSF10, SLC7A11, TM9SF3, MET, CLEC2B, IFI27, GPRC5A, CBX1, SIRT3, IFIT3, CEACAM5, ARHGDIB, DHCR24, LAMP3,
CDH11, IFI44, SYBU, CASP10, MED13, TRIM22, KIF5B, SAMD9, LY96, C1QB, ISG15, LYPD1, ABLIM1, IL6ST, ANOS1, TOX3, EMP1, EGR2, DAPK1, SERPINA5, NAT1, ITGBL1, SERINC5, CEACAM6, IFI16,
SMCO4, EZR, GATA6, SGK1, ARHGEF3, GALNT6, HSPA1A, CYP2B6, CD164, BIK, ALCAM, NEDD9, OSBPL3, TMEM176B, KLF4, SOX9, MUC4, PLAAT3, AIM2, GAB2, MX1, NVL, CXCL9, ADGRG2, ITPR1,
IKZF1, COMP, ABCC3, RTP4, RSAD2, HMOX1, GBP1, MTUS1, TLR4, CHPT1, TPD52, POLG2, CCNA2, EIF4G1, ZBED2, LGALS3BP, APOC1, PGGHG, SFRP4, PMAIP1, BST2, CD9, TNFSF4, SC5D, C1QA,
CXCL11, SERTAD2, SPRY1, BCCIP, WEE1, ALOX15B, OAS3, IRF7, CXCR4, CTR9, SFTPB, PBX3, SEPTIN10, PLAAT4, DOCK9, SPATA20, SPRR2B, FYB1, CAPRIN1, KLK10, ABHD3, DUSP1, HOXC6, PELI1, CXCL14,
TENT5A, GIMAP4, TOR4A, WT1, ZKSCAN1, HSPE1, AEBP1, PALLD, GLUL, RHEBP1, NCOA2, HSPA4L, FGFR1, DSG3, PSMD11, C2, RGS1, ENC1, ASXL2, CLIC5, KCTD12, LPIN2, SNAPC1, ADORA2B, INHBB,
SLAMF7, HOXB6, SOX4, MARCKS, ATP1B1, JAG1, CLU, IL15RA, HMGCS1, SFTPA2, TYMP, DYNC1LI2, CXCL13, MRPS30, IRF9, LGALS13, TOB1, ST6GALNAC5, IL18, CDK5RAP3, GASK1B, LRRC15, CTSZ, GEM, KPNB1,
SULT1C2, GIMAP6, MSLN, HERC6, SPAG1, SPON1, SEMA4D, NDNF, CMAHP, SCARB2, SFTPC, C1orf56, DPYD, GDE1, SOCS1, IFIH1, LMNA, RIT1, LEF1, TMPRSS2, ETS2, PXDC1, CERS6, PPP2CB, WNK1,
ZNF185, USP7, CCNG2, TARS1, AUTS2, GOLPH3, SLC7A8, SGMS1, SPIN1, IVD, GSPT2, PKP2, LCP2, TXNRD1, SLC38A6, DEGS1, CP, STK17A, CALCA, HPS5, NAA15, MYC, MYO6, SUSD6, SAMSN1,
SYT17, CHST15, BEX3, A2M, TCF7L2, SLC38A1, OASL, TMOD3, SNAPC3, LTBP2, IPO7, COL5A2, RIN2, ADO, PLS3, CEACAM7, SV2C, HOPX, SWAP70, AFF1, RABGGTB, TMEM259, HACD3, SLC18A2, COL10A1

Link: https://ncbi.nlm.nih.gov/gene/9094
